Organism: Mus musculus
Source: Enrichr library RummaGEO DrugPerturbations 2025
Set type: genes differentially expressed after treatment with a drug or compound
Resource: https://rummageo.com/

Up-regulated or higher (1421):
Aadat Aamp Aass Abat Abca1 Abcb7 Abcd3 Abcf1 Abhd14b Abitram Abt1 Acaa2 Acad11 Acad8 Acadm Acads Acadsb Acadvl Acat1 Acbd5 Aco1 Aco2 Acox1 Acp1 Acsl4
Acsl5 Acsm3 Actn4 Actr2 ADH1C Adh5 Adi1 Adipor2 Adk Adrm1 Aebp2 Aen Aff4 Afmid Agl Agmo Agpat2 Agpat3 Agpat5 Ahcy Ahcyl1 Ahsg Ak3 Ak4 Ak6
Akap11 Akr1a1 Akr1d1 Akr7a5 Aldh1l1 Aldh2 Aldh5a1 Aldh6a1 Aldh7a1 Aldob Alg10 Alg5 Alkbh5 Amfr Ammecr1l Ankrd17 Ankrd40cl Ankrd42 Ankrd52 Anpep Anxa11 Anxa7 Ap1g1 Ap2m1 Ap3m1
Ap3s2 Apex1 Aph1a Apmap Apoa4 Apoa5 Apob Apoh Apom Aqp11 Arcn1 Arf4 Arfgef1 Arfgef2 Por Arhgap42 Arhgap5 Arhgef26 Arid5b Arih2 Arl5b Arl8b Arrdc5 As3mt Ascc1
Asdurf Ash1l Asl Ass1 Atad1 Atf6 Atg101 Atg3 Atg4b Atg7 Atg9a Atl2 Atl3 Atm Atox1 Atp11c Atp13a3 Atp1a1 Atp2a2 Atp5f1a Atp5f1b Atp5f1c Atp5f1d Atp5f1e Atp5mc1
Atp5mc2 Atp5mc3 Atp5mj Atp5pb Atp6v0c Atp6v0d1 Atp6v1c1 Atp6v1d Atp6v1e1 Atp6v1f Atxn10 Atxn7l3b Avpi1 Azgp1 B4galnt1 Baat Baiap2l1 Bbox1 Bcap29 Bcap31 Bcas2 Bche Bckdha Bcl2l2 Bhmt
Blmh Bnip3 Bphl Bpnt1 Brf2 Bsdc1 Bsg Btf3 Bzw1 C1d C1galt1c1 C1qbp C1rl C2cd2 C8b Ca8 Cab39 Cab39l Cacfd1 Cald1 Calhm4 Cand1 Canx Capzb Cpb2 Ccdc159
Ccdc47 Ccnc Ccng1 Ccnt1 Ccpg1 Cct2 Cct3 Cct4 Cct5 Cct6a Cct7 Cct8 Cd164 Cd302 Cd82 Cdc37 Cdc37l1 Cdc40 Cdc50a Cdc50b Cdh2 Cdip1 Cdipt Cdkn1a Cdo1
Cds2 Cdv3 Cebpd Celf1 Cep170b Cfh Cfi Chchd1 Chchd2 Chd1l Chm Chmp1a Chmp5 Chp1 Chst13 Churc1 Ciao1 Ciart Cirbp Cisd1 Cisd2 Clcc1 Clcn3 Cldn12 Clint1
Clmn Cln5 Cln8 Clptm1 Clptm1l Cltb Clu Cmas Cmpk1 Cmtm4 Cmtm8 Cnbp Cnih1 Cnn3 Cnot6l Cnpy2 Coa6 Coasy Cobll1 Colgalt1 Commd3 Copb2 Cops6 Cops7a Coq9
Cox11 Cox16 Cox4i1 Cox5a Cox6a1 Cox7a2 Cox7b Cox7c Cox8a Coxfa4 Cpeb4 Cped1 Cpn2 Cpne3 Cpox Cpped1 Cps1 Cpsf2 Cpt1a Cptp Crbn Crcp Creb3 Creg1 Crip2
Cript Cry2 Crybg1 Cryz Cse1l Csnk1g3 Csnk2a1 Cth Ctnna1 Ctnnd1 Ctsf Ctsh Ctsl Ctso Ctsz Cul3 Cul4a Cyb561d2 Cyc1 Cyp17a1 Cyp20a1 Cyp2e1 Dad1 Dapk3 Dars1
Dbt Dcaf10 Dcaf6 Dctpp1 Dcun1d1 Dcun1d3 Dcxr Ddb1 Ddit4 Ddrgk1 Ddt Ddx1 Ddx17 Ddx21 Ddx24 Ddx3x Ddx5 Ddx51 Ddx54 Ddx6 Decr1 Degs1 Dek Dele1 Dennd11
Dennd4c Dennd5b Dera Derl1 Desi1 Dffa Dgat2 Dgcr2 Dglucy Dhcr24 Dhdh Dhrs1 Dhrs7b Dhx15 Dhx40 Dido1 Dmgdh Dmxl1 Dnaja2 Dnaja3 Dnajb12 Dnajb4 Dnajc1 Dnajc21 Dnajc3
Dolk Dph1 Dpm1 Dpy19l1 Dpyd Dpys Dstn Dusp16 DYNLT2 Eapp Ebp Ebpl Ech1 Echs1 Eda2r Edem1 Edem3 Eef1a1 Eef1b2 Eef1d Eef2 Egln2 Lbp Ei24 Eif1ax
Eif2b5 Eif2s1 Eif2s2 EIF2S3 Eif3a Eif3b Eif3d Eif3e Eif3f Eif3l Eif4a1 Eif4b Eif4e Eif4ebp1 Eif4ebp2 Eif4ebp3 Eif4g1 Eif4g2 Eif4h Eif5a Ell2 Elof1 Elp3 Emc2 Emc3
Emc4 Emc6 Emc7 Emd Endog Eny2 Hlf Ephx1 Epm2aip1 Erc1 Erlec1 Errfi1 Esd Esr1 Etf1 Etfa Etfdh Exoc4 Ext1 F11r F13b F7 F9 Fads1 Fads6
Faf1 Faf2 Fam114a1 Fam162a Fam234b Fam3c Fam8a1 Fau Fbp1 Fbxl17 Fbxo31 Fbxo36 Fbxw2 Fcgrt Fech Fem1a Fga Fgb Fgf1 Fgg Fkbp5 Fkrp Flot2 Fmo1 Fmo5
Fmr1 Fn1 Fndc3b Fnip1 Foxo1 Fsaf1 Fto Fuca1 Furin Fus Fyttd1 G3bp2 Gabarapl1 Gabpa Gabpb2 Gadd45b Gak Galk1 Galm Galnt4 Garem1 Gas2 Gatb Gatd3a Gc
Gbe1 Gcc2 Gchfr Gcsh Gde1 Gdi2 Gfm1 Gfra1 Ggact Gid8 Gipc2 Glce Glg1 Glod4 Glrx Glrx5 Glud1 Glul Gmps Gne Gnmt Gnpnat1 Gns Golga2 Golph3
Gorasp2 Got1 Got2 Gpalpp1 Gpc4 Gpld1 Gpr107 Gpr146 Gpr155 Gprin3 Gps1 Gpt2 Grn Grpel1 Grsf1 Gspt1 Gsto1 Gtf2a1 Gtf2h5 Gtf3c4 Guk1 Gzf1 Hacd3 Hadh Hadha
Hao1 Hars1 Hccs Hdac11 Hdgf Hebp1 Hectd1 Herpud2 Hgsnat Hibadh Hibch Hif1a Hint1 Hipk3 Hmga1 Hmgb1 Hmgb3 Hmgcl Hmgcs2 Hmgn5 Hnf4a Hnmt Hnrnpa1 Hnrnpab Hnrnpf
Hnrnph2 Hnrnpk Hnrnpm Hook1 Hopx Hp Hp1bp3 Hs6st2 Hsd17b10 Hsd17b11 Hsd17b13 Hsd17b4 Hspa9 Hspb8 Hspbp1 Hspd1 Hspe1 Htatip2 Hyal2 Hycc2 Iah1 Dap Iars1 Iars2 Ibtk
Icmt Ido1 Ift20 Igbp1 Igfbp4 Il17rc Il1rap Il6ra Ildr2 Ilf2 Ilrun Immt Ipo7 Ipo8 Iqgap2 Itch Itfg1 Itgb1 Itgb5 Itih4 Itm2b Itpa Itpr1 Ivns1abp Iyd
Jagn1 Jak1 Jkamp Josd1 Kalrn Kars1 Kcnab2 Kcnn2 Kctd20 Kdelr1 Kdm1b Kdm4a Khdrbs1 Kics2 Kidins220 Kif3b Klf3 Klf9 Klhl21 Kmo Kpna3 Kras Lactb Lactb2 Lage3
Lamp2 Lap3 Larp4 Las1l Lats1 Lcat Lcn2 Ldha Ldhd Dld Leprotl1 Letm1 Lif Litaf Llph Lman1 Lman2 Lmbrd1 Lmbrd2 Lpgat1 Lpin1 Lrg1 Lrp10 Lrp6 Lrrc3 Lrrc41
Lrrc58 Lrrc59 Lsm4 Ltbr Ltn1 Lurap1l Lypla1 Lysmd4 M6pr Maco1 Macrod1 Magi3 Mal2 Man1a Man1a2 Man2a1 Maob Map1lc3b Map2k2 Map2k6 Map3k2 Map3k20 Map3k5 Gck Mapk1
Mapk13 Mapk14 Mapk1ip1l Mapkap1 Marchf6 Marchf7 Mat1a Mat2a Mbl2 Mcat Mccc1 Mcfd2 Mdh1 Mdh2 Med1 Megf9 Mesd Metap2 Mettl15 Mfsd2a Mgam Mia2 Mia3 Mib1 Micos13
Mien1 Mims2 Minpp1 Mipep Mkrn2os Mlf2 Mlycd Mmachc Mmadhc Mmp19 Mmut Mob1b Mgat1 Mpc1 Mpdu1 Mpst Mpzl2 Mrap Mrpl11 Mrpl12 Mrpl15 Mrpl17 Mrpl20 Mrpl27 Mrpl34
Mrpl43 Mrpl46 Mrpl50 Mrpl54 Mrpl55 Mrps14 Mrps18c Mrps2 Mrps23 Mrps26 Mrps34 Mrtfb Msl2 Msra Msrb1 Mtarc2 Mtch2 Mtdh Mtfr1 Mtfr1l Mtg1 Mthfd1 Mthfs Mtmr10 Mtmr4
Mtnr1b Mtpn Mttp Mtus1 Mul1 Mydgf Myo1b Myom3 Myorg Naa30 Naa50 Naca Naga Naglu Nap1l1 Nars1 Nck1 Nckap1 Ncoa4 Ndfip1 Ndfip2 Ndufa1 Ndufa11 Ndufa6 Ndufa7
Ndufa8 Ndufa9 Ndufab1 Ndufb10 Ndufb3 Ndufb5 Ndufb6 Ndufb7 Ndufb9 Ndufc2 Ndufs1 Ndufs2 Ndufs5 Ndufs6 Ndufv1 Necap1 Nedd8 Nfic Nfs1 Nfu1 Ngly1 Ngrn Nherf1 Nhlrc2 Nhlrc3
Nhsl3 Nifk Ninj1 Nipa2 Nipal1 Nkrf Nkx2-9 Nlrp12 Nnmt Nnt Noct Nol11 Nol7 Nono Nopchap1 Nploc4 Npm1 Nqo1 Nr1d2 Nrbf2 Hrg Nsmce1 Nsmce4a Nsun2 Nucb1
Nucks1 Nucleolin Nudc Nudcd2 Nudt18 Nudt19 Nudt4 Nus1 Ociad1 Ocstamp Ogdh Ola1 Olfm3 Opa1 Opa3 Ormdl3 Os9 Osbpl1a Otoa Otub1 Otulin P2ry2 P4hb Pah Pank1
Pard3 Park7 Parl Parn Pbrm1 pc Pcbd1 Pcca Pccb Pcdh1 Pcmt1 Pcna Pcsk6 Pctp Pcyox1 Pdap1 Pdcd6 Pde12 Pde6c Pdk1 Pdlim1 Pdpk1 Pdpr Pdxdc1 Pdzd8
Per1 Perp Pes1 Pex11b Pex11g Pex12 Pex13 Pex14 Pex16 Pex19 Pex7 Pfkfb1 Pfkfb2 Pgk1 Pglyrp2 Pgm1 Pgpep1 Phf14 Phf20l1 Phyh Pigr Pigt Pik3ap1 Pik3c2a Pik3r1
Pink1 Pir Pitpnb Plaa Plcb1 Pld6 Plg Plin3 Pls3 Pmpcb Pnp Pnpla8 Pnpo Poldip2 Pole4 Polr2b Rbp4 Polr2l Pomp Pomt2 Pon1 Pon2 Ppa1 Ppa2 Ppib
Ppif Ppip5k2 Ppm1a Ppm1l Ppp1ca Ppp2cb Ppp2r5e Ppp4r3b Ppp6c Ppp6r1 Ppp6r3 Ppt2 Prdx1 Prdx2 Prdx3 Prdx4 Prdx5 Prelid1 Prelid3b Prep Prkaa2 Prkag1 Prkcsh Prpf19 Prpf40a
Prps1 Prrc1 Prrc2c Prune1 Psd3 Psen1 Pskh1 Psma5 Psma6 Psma7 Psmb1 Psmb4 Psmb5 Psmc1 Psmc3 Psmc6 Psmd11 Psmd13 Psmd2 Psmd3 Psmd8 Psmd9 Psme4 Ptbp3 Ptdss1
Pten Ptges2 Ptgr2 Ptgr3 Ptp4a1 Ptpn3 Ptprd Ptprj Pttg1ip Pus10 Pxmp2 Qdpr Qng1 Qprt Qsox1 Rab14 Rab18 Rab1a Rab1b Rab2a Rab3gap1 Rab4a Rab5a Rab5if Rab7
Rab8a Rabac1 Rabep1 Rabgef1 Rabl3 Rack1 Rad23b Ramac Ranbp2 Rb1cc1 Rbfox2 Rbks Rbm3 Rbm41 Rbpms2 Rc3h1 Rchy1 Rcl1 Rdh5 Reps2 Rer1 Retreg1 Retreg2 Retreg3 Retsat
Rgr Rhbdd2 Rhbg Rheb Rlim Rmdn1 Rmdn2 Rmdn3 Rmnd5a Rnase4 Rnf10 Rnf103 Rnf114 Rnf115 Rnf13 Rnf14 Rnf149 Rnf169 Rnf19a Rnf217 Rnf5 Rnf7 Rora Rpl11 Rpl18
Rpl18a Rpl23 Rpl3 Rpl9 Rpn1 Rpn2 Rps10 Rps13 Rps15 Rps16 Rps17 Rps18 Rps19 Rps23 Rps25 Rps27l Rps28 Rps6 Rps8 Rps9 Rpsa Rptor Rrp1 Rrp7a Rtcb
Rtf2 Rtraf Rxra Rxylt1 Samm50 Sar1a Sar1b Sardh Sarnp Sbk1 Scamp1 Scrn3 Sdc1 Sdc4 Sdf2 Sdf4 Sdha Sdhb Sdhc Sec11a Sec22a Sec23a Sec24a Sec24d Sec61a1
Sec62 Seh1l Selenof Selenoo Selenop Selenos Selenot Serbp1 SERHL2 Serinc3 Serpina10 Serpinc1 Serpind1 Serpine1 Serpinf2 Serping1 Setd3 Setdb2 Aig1 Sf3b2 Sf3b6 Sft2d2 Sfxn1 Sfxn2 Sgms2
Sgpp1 Sgta Sh3d19 Shmt1 Sil1 Skic8 Slc10a1 Slc16a10 Slc16a12 Slc16a5 Slc20a2 Slc22a23 Slc25a13 Slc25a15 Slc25a16 Slc25a39 Slc25a44 Slc25a46 Slc25a47 Slc25a48 Slc25a5 Slc27a5 Slc2a2 Slc2a8 Slc2a9
Slc30a1 Slc30a7 Slc31a1 Slc35a1 Slc35a3 Slc35b2 Slc35e1 Slc35f5 Slc37a4 Slc38a10 Slc38a4 Slc39a11 Slc39a14 Slc40a1 Slc43a1 Slc6a9 Slc71a2 Slc7a2 Sltm Smad2 Smarca5 Smdt1 Smim13 Smim19 Smim7
Smim8 Smpd1 Smu1 Smurf2 Snrpb Snw1 Snx7 Snx9 Sod1 Sorbs3 Sord Spag9 Spart Spcs1 Spint2 Sppl2a Spryd4 Sqor Sqstm1 Sra1 Srp72 Srpra Srxn1 Ss18l2 Ssr2
Ssr3 Ssrp1 St13 St3gal5 St7l Stard7 Stat3 Stbd1 Stim1 Stimate Strn3 Stt3a Sucla2 Suclg2 Sult1a1 Sult1b1 Sun2 Suox Surf4 Surf6 Susd6 Swi5 Syap1 Syngr2 Sypl1
Sys1 Tacr1 Tango2 Taok1 Tax1bp1 Tbc1d15 Tbc1d8b Tbcb Tbcd Tbl1xr1 Tcf25 Tdo2 Tef Tent4b Tesk2 Tex2 Tex264 Tfam Tfrc Thada Them6 Thnsl2 Timm13 Timm17b Timm29
Timm8a1 Tinagl1 Tjp1 Tlcd4 Tm2d2 Tm4sf4 Tm6sf2 Tm7sf3 Tm9sf2 Tm9sf3 Tmbim1 Tmbim4 Tmbim6 Tmc7 Tmco1 Tmed10 Tmed2 Tmed4 Tmed7 Tmed9 Tmem106b Tmem115 Tmem120a Tmem127 Tmem160
Tmem168 Tmem19 Tmem192 Tmem208 Tmem219 Tmem220 Tmem248 Tmem256 Tmem33 Tmem37 Tmem38b Tmem42 Tmem50a Tmem59 Tmem86b Tmem87b Tmem97 Tmub2 Tmx1 Tmx4 Tnfaip1 Tnfrsf14 Tnfrsf1a Tnks Tob1
Tob2 Tollip Tomm20 Tomm22 Tomm6 Tomm70a Tor1aip1 Tor1aip2 Tox4 Tpi1 Tpmt Tram2 Trappc4 Trappc6a Trdmt1 Treh Trh Trib3 Trim24 Trim44 Trip12 Trip4 Trp53inp1 Trpc4ap Tsn
Tspan12 Tspan4 Tst Tstd1 Ttc36 Ttc38 Ttpa Tubb4b Tufm Twf1 Twsg1 Txn2 Txndc15 Txndc9 Txnl1 Txnrd1 Uba1 Ubald2 Ube2d2a Ube2d3 Ube2k Ubl7 Ubqln1 Ubr1 Ubr3
Ubr7 Ubxn1 Ubxn8 Ufc1 Ufm1 Ugp2 Ugt3a1 Unc50 Upb1 Uqcr10 Uqcr11 Uqcrc1 Uqcrc2 Urad Urgcp Urod Usp1 Usp2 Usp25 Usp40 Usp5 Usp9x Uvssa Vapa Vcp
Vdac1 Vdac3 Vkorc1 Vkorc1l1 Vma21 Vps13c Vps26b Vps4b Vtn Wapl Wasl Wbp1l Wdr26 Wdr36 Wdr83os Wipi1 Wwp1 Xirp1 Xpnpep1 Yes1 Yif1a Yipf1 Yipf3 Yipf5 Yipf6
Yme1l1 Ythdf2 Ywhae Yy1 Zbtb16 Zbtb44 Zdhhc5 Zdhhc6 Zdhhc9 Zfp654 Zfp655 Zfp91 Zgpat Zhx3 Zkscan17 Zmat2 Zmpste24 Znrf2 Zyg11b

Gene set: GSE210655 1 V 4 CISPLATIN MOUSE
Study: GSE210655
